Organism: Homo sapiens
Source: Enrichr library LINCS L1000 Chem Pert
Set type: genes differentially expressed after treatment with a drug or compound
Resource: https://clue.io/

Up-regulated or higher (46):
- AGK (acylglycerol kinase)
- APOC1 (apolipoprotein C1)
- AP1S1 (adaptor related protein complex 1 subunit sigma 1)
- CCR1 (C-C motif chemokine receptor 1)
- IFNGR1 (interferon gamma receptor 1)
- ADCYAP1 (adenylate cyclase activating polypeptide 1)
- PRDM16 (PR/SET domain 16)
- SMNDC1 (survival motor neuron domain containing 1)
- FRS2 (fibroblast growth factor receptor substrate 2)
- COA1 (cytochrome c oxidase assembly factor 1)
- VEGFD (vascular endothelial growth factor D)
- MTMR1 (myotubularin related protein 1)
- CUL5 (cullin 5)
- ELP4 (elongator acetyltransferase complex subunit 4)
- CDC14A (cell division cycle 14A)
- EI24 (EI24 autophagy associated transmembrane protein)
- PKP3 (plakophilin 3)
- ECD (ecdysoneless cell cycle regulator)
- TRIM13 (tripartite motif containing 13)
- DACT1 (dishevelled binding antagonist of beta catenin 1)
- CAPN10 (calpain 10)
- PPIA (peptidylprolyl isomerase A)
- GPER1 (G protein-coupled estrogen receptor 1)
- DPM2 (dolichyl-phosphate mannosyltransferase subunit 2, regulatory)
- NCAPD2 (non-SMC condensin I complex subunit D2)
- TAF1A (TATA-box binding protein associated factor, RNA polymerase I subunit A)
- RAC2 (Rac family small GTPase 2)
- ADAM11 (ADAM metallopeptidase domain 11)
- PTGDR (prostaglandin D2 receptor)
- PPFIBP2 (PPFIB scaffold protein 2)
- ODR4 (odr-4 GPCR localization factor homolog)
- ARL4C (ARF like GTPase 4C)
- WSB1 (WD repeat and SOCS box containing 1)
- TLCD3A (TLC domain containing 3A)
- TAF1D (TATA-box binding protein associated factor, RNA polymerase I subunit D)
- CLASP2 (cytoplasmic linker associated protein 2)
- ARFGEF1 (ARF guanine nucleotide exchange factor 1)
- HNRNPA3 (heterogeneous nuclear ribonucleoprotein A3)
- ATP6V0E1 (ATPase H+ transporting V0 subunit e1)
- KCNQ1 (potassium voltage-gated channel subfamily Q member 1)
- CFH (complement factor H)
- CCND2 (cyclin D2)
- ETV2 (ETS variant transcription factor 2)
- CCT2 (chaperonin containing TCP1 subunit 2)
- CHD1L (chromodomain helicase DNA binding protein 1 like)
- ASS1 (argininosuccinate synthase 1)

Down-regulated or lower (35):
ALDH9A1, ALDOA, AOAH, ASGR1, ATP5MJ, ATP6V1D, ATP8B4, CADM4, CAPRIN1, CCL8, CLEC1B, CLEC2B, CUL3, CYLD, DTNB, EED, ELOC, EML3, GORASP2, GRIN2C, HEBP1, HLF, HLTF, HOXB8, ICAM3,
IKBKE, IL1R1, KLHL21, LPGAT1, MELK, NPHS2, NUSAP1, PKLR, PLEKHH3, SMYD3

Gene set: CPC006 MCF7 6H-tgx-115-160.0
